Gene set: NPFFR1
Species: Homo sapiens
Database: Harmonizome dataset LINCS L1000 CMAP CRISPR Knockout Consensus Signatures
Description: neuropeptide FF receptor 1.  (NCBI Entrez Gene Database, 64106)
Link: https://ncbi.nlm.nih.gov/gene/64106
Set type: gene perturbation
Association: gene-gene associations by differential expression of gene A following perturbation of gene B
Measurement: gene expression by L1000 assay

Increased expression (250):
MTUS1 PI3 STAT3 RGS5 KRT13 C1R AKR1B10 MAB21L2 SFRP1 XIC A2M LY6D CAV1 POU2AF1 NRN1 XPO7 MGP SPINK5 DHCR24 CHEK2 CDH1 C3 LTB DHRS3 SERPINB9
PTCH1 IFI16 TAC1 MOXD1 ASAP1 BMP2 RGCC SMC1A PRKDC TP63 CXCL8 FGFBP1 MAOA ABLIM1 MKI67 SYBU STOM BMP4 TMEM255A PLS3 PLK1 SPRR3 CEACAM7 AKAP8 ARHGDIB
EMP1 CARMIL1 CXCL1 GLTP PLTP C1S PALMD EIF5A GOLM1 FCGBP CD53 S100A7 IL27RA C7 CDH3 LRRFIP1 SHCBP1 SLIT2 EMP2 CEACAM5 STEAP3 ELOVL2 MYH11 EDNRB CD93
TPX2 MYBL2 HNRNPH1 ALDH1A2 CFI CEACAM6 SLPI LCN2 OLFM1 FABP1 SPRR1B AURKB IGFBP2 GPC3 UBE2J1 SERPINB4 BRCA1 MAPRE2 TNS1 ST6GAL1 ATP1A1 DSG3 NELL2 DDR2 TGM2
CH25H NUCKS1 EIF2S3 CDCA3 SPARCL1 ALDH5A1 ADAT1 IFRD2 SRSF1 PTPRZ1 CORO1A SAA4 NES ENO2 SPARC PRPH FUS VWF MUC5B SLC16A1 SPRR1A NID1 INSR DLGAP5 CRABP1
FIS1 TARBP1 JPT2 TNC IKBKE RAD51AP1 ANXA1 LTF IMPDH2 RRM1 KRT15 PLCB1 SERINC5 HMGB1 TSPAN8 SLC4A1 PRKCQ IL1R2 HNRNPA3 PLEKHA1 MPZL2 KIF20A APOC2 OAZ1 KIF18A
CPOX HYOU1 LGALS13 RAPGEF5 UBXN7 MYBPC1 TOMM20 OLFM4 SLC25A37 MSLN AKAP12 TFDP1 NCAPH PLSCR4 OPHN1 CYP2C18 SPRR2B CCL20 SERPINA1 SORL1 GNAQ CIAO3 TMPRSS11D ASF1B PSMC3
FZD6 HBEGF CENPN PDE4B MYO5C CLIC5 GINS3 TFPI KIFC1 SYK PLAUR KLK10 PLIN3 MZB1 CLDND1 ADH1B CYP4B1 DMD SNRPB PBK ARHGAP19 TM6SF1 TAL1 ID3 PADI2
ITGB3 FAM171A1 NFATC3 NCAPD3 OIP5 PRMT1 PLN P4HB SPOCK2 KIF15 GPD1L CES1 BIRC5 PRPSAP1 MMP9 PSAT1 CXCL6 FABP7 DAXX MAFB CDH5 C4BPA USP13 NASP HELLS
CENPE KIF23 TBXA2R GUCY2C THBD SET PTBP1 SKA1 PKIA HCLS1 UBE2E3 MAL FBL PCSK5 AP2M1 ASH2L AQP3 ST3GAL5 PMCH HSPA8 LYN PCMTD2 CXCL12 CENPF ETS1

Decreased expression (249):
MAP7, BASP1, CXCL11, DNAJC12, TIMM22, CXCL10, RRAGA, TENT5A, APOD, NPR3, SLC38A1, CD36, IFIT1, TPSAB1, SRC, TNNT1, IER5, RPS4Y1, WT1, SNAI2, TOX3, KYNU, ENPP1, AKR1C3, CCNG2,
SCGB1D2, FTH1, CLGN, AMIGO2, TUFT1, IDO1, SERPINI1, HS2ST1, CPVL, COL11A1, CGA, PDGFC, VCAM1, COMP, CXCL9, PLXNC1, TCTA, HNMT, PPP3CA, STK26, SLC27A2, ISG15, CCL8, PAN2, PPM1H,
CHAC1, IFI6, SCGB2A2, IFI44L, GSTM3, KANK1, TFEC, PXDC1, CHN2, RTN2, RAP1GAP2, PHACTR2, ADARB1, GGT1, NID2, KCNE4, AZGP1, WASL, RPS27L, GBP1, NOTCH2NLA, GADD45A, SPATA20, CRIP1, LDOC1,
TMEM158, CDKN1A, RRS1, PLIN2, COG7, CACNA1A, SCGB2A1, HDDC2, CA12, MLLT3, HERC5, IFIT5, SLC20A1, SMPDL3A, RSAD2, LRP2, PDLIM3, SCUBE2, PTK2B, SPOCK1, GAS1, SLC44A4, CEL, NTM, UBE2L6,
COL10A1, GALC, ANKRD36, ALDH7A1, SFRP4, DNAJA3, SERPINE2, SPINK2, MTCL1, SLC2A10, CPB1, OAZ3, NVL, ST18, SLC2A6, NUPR1, HAVCR1, HTRA1, EMX2, ADO, SORT1, RGS2, TAP1, AP3S1, PARP12,
MEIS1, SLC16A6, SLC39A8, RRAGC, COL16A1, PTPRD, TPD52L1, AAMDC, RIGI, ERMP1, TMEM126B, NOX4, RHOBTB3, H2BC12, CTSD, POSTN, IRF7, CDC42EP3, MAGEB2, RABGAP1L, PLAAT3, HCFC1R1, PPFIA4, SLCO4C1, HSPA6,
RTP4, KCNS3, CDR1, AMDHD2, PLD3, GUSBP3, INHBA, ANXA4, NOTCH2, ATP2B1, SSBP2, MGAT2, BTG1, EIF1AY, OSBPL8, QPCT, QPRT, ATP8B4, PTGER4, SNX10, PCK1, CFP, SCRG1, SIDT2, PERP,
RALA, ARMCX1, TSC22D1, ALDH8A1, NADK, MBL2, RNASE1, CORO1C, DSE, HBD, SQSTM1, PLA2G7, NAV3, TNFAIP6, PRDX4, SMAD7, IFI44, COX7A2, SIKE1, DSP, IGHMBP2, COL9A2, PFKP, PDXK, RHOBTB1,
CXCL13, LOX, CCDC88A, SLC38A6, XYLT1, PDZK1, BAZ2B, HAUS3, FST, CDH11, TANC2, P4HA1, NPAS2, SCG5, COX17, LOXL1, SUCO, TCIRG1, EDNRA, KRT23, EPYC, ARHGEF2, CYB5R1, ANKRD27, SIK1,
CLDN3, PRSS23, OSBPL10, PARP8, PLOD2, PLXNB2, DUSP2, DAB2, C1QTNF3, GLRX, RGS16, NEFH, SLC14A1, WDR41, HDAC9, SGCB, MCUR1, TNFSF4, SERPINB2, LRRC15, AMOTL2, TGFBI, PFDN4, MAP1LC3B
